Organism: Homo sapiens
Source: Harmonizome dataset CMAP Signatures of Differentially Expressed Genes for Small Molecules
Set type: small molecule perturbation
Association: gene-small molecule associations by differential expression of gene following small molecule perturbation
Measurement: gene expression by microarray

Increased expression (99):
- ACTN2 (actinin alpha 2)
- AKAP8L (A-kinase anchoring protein 8 like)
- AKR1C4 (aldo-keto reductase family 1 member C4)
- ANGEL2 (angel homolog 2)
- ARHGAP35 (Rho GTPase activating protein 35)
- BCL2L11 (BCL2 like 11)
- BLZF1 (basic leucine zipper nuclear factor 1)
- BMP8B (bone morphogenetic protein 8b)
- CAMSAP1 (calmodulin regulated spectrin associated protein 1)
- CD84 (CD84 molecule)
- CDY1 (chromodomain Y-linked 1)
- CEP295 (centrosomal protein 295)
- COL1A2 (collagen type I alpha 2 chain)
- CRTC1 (CREB regulated transcription coactivator 1)
- CSNK1G1 (casein kinase 1 gamma 1)
- CXXC4 (CXXC finger protein 4)
- DBT (dihydrolipoamide branched chain transacylase E2)
- DCAF17 (DDB1 and CUL4 associated factor 17)
- DGKG (diacylglycerol kinase gamma)
- DIAPH2 (diaphanous related formin 2)
- DMC1 (DNA meiotic recombinase 1)
- DNAJB4 (DnaJ heat shock protein family (Hsp40) member B4)
- DZIP3 (DAZ interacting zinc finger protein 3)
- ELSPBP1 (epididymal sperm binding protein 1)
- EPHB2 (EPH receptor B2)
- EPS15L1 (epidermal growth factor receptor pathway substrate 15 like 1)
- FCAR (Fc alpha receptor)
- FCMR (Fc mu receptor)
- FHL1 (four and a half LIM domains 1)
- GABARAPL1 (GABA type A receptor associated protein like 1)
- GABRA2 (gamma-aminobutyric acid type A receptor subunit alpha2)
- GK3 (glycerol kinase 3)
- H3C10 (H3 clustered histone 10)
- HIPK3 (homeodomain interacting protein kinase 3)
- HPSE2 (heparanase 2 (inactive))
- ICAM1 (intercellular adhesion molecule 1)
- IFIT3 (interferon induced protein with tetratricopeptide repeats 3)
- IFT70A (intraflagellar transport 70A)
- IGHG1 (immunoglobulin heavy constant gamma 1 (G1m marker))
- ITGAM (integrin subunit alpha M)
- KCND3 (potassium voltage-gated channel subfamily D member 3)
- KCNK10 (potassium two pore domain channel subfamily K member 10)
- KCTD20 (potassium channel tetramerization domain containing 20)
- KIF1C (kinesin family member 1C)
- KIF24 (kinesin family member 24)
- KLHL23 (kelch like family member 23)
- MDFIC (MyoD family inhibitor domain containing)
- MINDY2 (MINDY lysine 48 deubiquitinase 2)
- MMP14 (matrix metallopeptidase 14)
- MMRN2 (multimerin 2)
- MTUS1 (microtubule associated scaffold protein 1)
- MVP (major vault protein)
- MYL4 (myosin light chain 4)
- NAB1 (NGFI-A binding protein 1)
- NDUFAF7 (NADH:ubiquinone oxidoreductase complex assembly factor 7)
- NOL10 (nucleolar protein 10)
- NR1H3 (nuclear receptor subfamily 1 group H member 3)
- NR2F2 (nuclear receptor subfamily 2 group F member 2)
- OPRPN (opiorphin prepropeptide)
- OR1D2 (olfactory receptor family 1 subfamily D member 2)
- PAIP2B (poly(A) binding protein interacting protein 2B)
- PALS1 (protein associated with LIN7 1, MAGUK p55 family member)
- PAPPA2 (pappalysin 2)
- PDLIM3 (PDZ and LIM domain 3)
- PENK (proenkephalin)
- PER3 (period circadian regulator 3)
- PHTF2 (putative homeodomain transcription factor 2)
- PIP (prolactin induced protein)
- PNMA8A (PNMA family member 8A)
- PRB1 (proline rich protein BstNI subfamily 1)
- RANBP1 (RAN binding protein 1)
- RAPGEF1 (Rap guanine nucleotide exchange factor 1)
- RASAL2 (RAS protein activator like 2)
- RDX (radixin)
- RPGRIP1L (RPGRIP1 like)
- RPH3A (rabphilin 3A)
- SEMA5A (semaphorin 5A)
- SIT1 (signaling threshold regulating transmembrane adaptor 1)
- SKP2 (S-phase kinase associated protein 2)
- SLC16A4 (solute carrier family 16 member 4)
- SLC38A7 (solute carrier family 38 member 7)
- SPAG1 (sperm associated antigen 1)
- STAM2 (signal transducing adaptor molecule 2)
- TAGLN3 (transgelin 3)
- TCF7L2 (transcription factor 7 like 2)
- TECPR2 (tectonin beta-propeller repeat containing 2)
- TNFRSF13B (TNF receptor superfamily member 13B)
- TRIM45 (tripartite motif containing 45)
- TTC12 (tetratricopeptide repeat domain 12)
- UBE3A (ubiquitin protein ligase E3A)
- UBR4 (ubiquitin protein ligase E3 component n-recognin 4)
- UTP14A (UTP14A small subunit processome component)
- XRCC6 (X-ray repair cross complementing 6)
- ZBTB1 (zinc finger and BTB domain containing 1)
- ZBTB10 (zinc finger and BTB domain containing 10)
- ZFTRAF1 (zinc finger TRAF-type and ring finger containing 1)
- ZNF174 (zinc finger protein 174)
- ZNF500 (zinc finger protein 500)
- ZNF675 (zinc finger protein 675)

Decreased expression (96):
- ANKRD2 (ankyrin repeat domain 2)
- C19orf73 (chromosome 19 open reading frame 73)
- SYNPO2L (synaptopodin 2 like)
- KHDRBS2 (KH RNA binding domain containing, signal transduction associated 2)
- GUCA2A (guanylate cyclase activator 2A)
- ARHGEF38 (Rho guanine nucleotide exchange factor 38)
- SFRP5 (secreted frizzled related protein 5)
- HLA-DMA (major histocompatibility complex, class II, DM alpha)
- AGT (angiotensinogen)
- CABP2 (calcium binding protein 2)
- GPR68 (G protein-coupled receptor 68)
- HOXB9 (homeobox B9)
- FOSB (FosB proto-oncogene, AP-1 transcription factor subunit)
- TMEM212 (transmembrane protein 212)
- TRMT9B (tRNA methyltransferase 9B (putative))
- CYP17A1 (cytochrome P450 family 17 subfamily A member 1)
- PRDM12 (PR/SET domain 12)
- LOC100287590
- COX6A2 (cytochrome c oxidase subunit 6A2)
- CPNE7 (copine 7)
- RAB13 (RAB13, member RAS oncogene family)
- CLCN2 (chloride voltage-gated channel 2)
- PBOV1 (prostate and breast cancer overexpressed 1)
- VASH1 (vasohibin 1)
- CYP39A1 (cytochrome P450 family 39 subfamily A member 1)
- FGF6 (fibroblast growth factor 6)
- G0S2 (G0/G1 switch 2)
- SLC22A1 (solute carrier family 22 member 1)
- H3C8 (H3 clustered histone 8)
- MNX1 (motor neuron and pancreas homeobox 1)
- SPATA2L (spermatogenesis associated 2 like)
- REM1 (RRAD and GEM like GTPase 1)
- H2BC10 (H2B clustered histone 10)
- BDKRB1 (bradykinin receptor B1)
- LIME1 (Lck interacting transmembrane adaptor 1)
- ERC2-IT1 (ERC2 intronic transcript 1)
- VEGFC (vascular endothelial growth factor C)
- RAPSN (receptor associated protein of the synapse)
- SLC17A2 (solute carrier family 17 member 2)
- DSPP (dentin sialophosphoprotein)
- BSPRY (B-box and SPRY domain containing)
- CA11 (carbonic anhydrase 11 (inactive))
- IQSEC2 (IQ motif and Sec7 domain ArfGEF 2)
- CCDC92 (coiled-coil domain containing 92)
- ARHGEF26 (Rho guanine nucleotide exchange factor 26)
- CNNM1 (cyclin and CBS domain divalent metal cation transport mediator 1)
- PKD1L1-AS1 (PKD1L1 antisense RNA 1)
- CAPN1 (calpain 1)
- FGF23 (fibroblast growth factor 23)
- MYH3 (myosin heavy chain 3)
- HEYL (hes related family bHLH transcription factor with YRPW motif like)
- GALK1 (galactokinase 1)
- SMR3B (submaxillary gland androgen regulated protein 3B)
- CDKL1 (cyclin dependent kinase like 1)
- CEMP1 (cementum protein 1)
- SPIDR (scaffold protein involved in DNA repair)
- DNM3 (dynamin 3)
- RHOBTB2 (Rho related BTB domain containing 2)
- DPEP2 (dipeptidase 2)
- C8A (complement C8 alpha chain)
- H1-4 (H1.4 linker histone, cluster member)
- IBSP (integrin binding sialoprotein)
- OR2F1 (olfactory receptor family 2 subfamily F member 1)
- SCUBE3 (signal peptide, CUB domain and EGF like domain containing 3)
- ADGB (androglobin)
- LY6D (lymphocyte antigen 6 family member D)
- ZNF85 (zinc finger protein 85)
- VCPIP1 (valosin containing protein interacting protein 1)
- TCTN1 (tectonic family member 1)
- BTF3P12 (basic transcription factor 3 pseudogene 12)
- CCDC198 (coiled-coil domain containing 198)
- PADI1 (peptidyl arginine deiminase 1)
- PLA2G15 (phospholipase A2 group XV)
- PRF1 (perforin 1)
- VNN1 (vanin 1)
- KCNA5 (potassium voltage-gated channel subfamily A member 5)
- FSD1 (fibronectin type III and SPRY domain containing 1)
- PGGT1B (protein geranylgeranyltransferase type I subunit beta)
- TPM3 (tropomyosin 3)
- HSD3B2 (hydroxy-delta-5-steroid dehydrogenase, 3 beta- and steroid delta-isomerase 2)
- APBB1IP (amyloid beta precursor protein binding family B member 1 interacting protein)
- PCDHGA11 (protocadherin gamma subfamily A, 11)
- PDE6C (phosphodiesterase 6C)
- STEAP4 (STEAP4 metalloreductase)
- ROBO3 (roundabout guidance receptor 3)
- GABARAPL3 (GABA type A receptor associated protein like 3 (pseudogene))
- BPY2 (basic charge Y-linked 2)
- MTARC1 (mitochondrial amidoxime reducing component 1)
- PGP (phosphoglycolate phosphatase)
- IDI2-AS1 (IDI2 antisense RNA 1)
- PRKACG (protein kinase cAMP-activated catalytic subunit gamma)
- JAM3 (junctional adhesion molecule 3)
- CPA2 (carboxypeptidase A2)
- ZNF480 (zinc finger protein 480)
- ATAT1 (alpha tubulin acetyltransferase 1)
- ZNF10 (zinc finger protein 10)

Set: estradiol-2701
